DAPT-GSI-IX
Homo sapiens, Enrichr library LINCS L1000 Chem Pert Consensus Sigs

Set type: genes differentially expressed after treatment with a drug or compound
Resource: https://maayanlab.cloud/sigcom-lincs/#/Download

Up-regulated or higher (246):
CAMKK2, SLC2A10, CLDN7, ECM1, EHBP1, HOOK2, PENK, DPYSL2, MECOM, PROM1, SPRY1, PEPD, NREP, MME, FAP, SPARC, STK39, KCNS3, ANKRD27, MAGEA12, C6, SREBF1, INPP5A, GSTA1, PTGIS,
LMCD1, FMO3, FABP4, PBX1, ADH1C, MDH1, SERPINB2, SHB, ABHD17A, XYLT1, CCDC85B, MAGEA6, RIPOR2, GMPR2, ADARB1, PLIN1, MB, CLIP2, ADD3, RPA3, LAMP3, IL1RN, GABRP, AVL9, CXCL12,
CD22, VASP, PPP1R1A, DMPK, TUBA1A, AGT, ALDOC, MTCL1, RBP4, GSDMB, CES1, PFKM, MRPS30, DMBT1, SVEP1, IFIT1, PEG10, SCD, PFN2, ANGPTL2, BCL6, SPRR1B, GNAS, DALRD3, DHCR24,
CA12, TSPAN13, DNAJC12, ADIPOQ, PCSK6, SCGB1A1, CEACAM6, BTBD3, VCAN, FBLN5, DPT, FBLN2, LSS, PRKD3, NGRN, S100A14, HPGD, IGFBP2, TPSAB1, S100A9, HMGCS1, AGTR1, SCGB2A1, DDAH2, RET,
APOBEC3A, SLPI, CYP27A1, GPNMB, CYP4B1, RARRES2, MAB21L1, FST, RBCK1, TNFAIP2, CRABP1, BEX1, CPA3, KRT17, RGS13, GRK5, KAZN, ASS1, CRYAB, DHRS2, TMPRSS3, KRT19, GTF2E2, GALNT6, AOX1,
HBB, CLEC3B, PCGF2, SOX9, FADS3, PCOLCE, LIMA1, C7, CLIC4, ARAP1, VNN2, MEIS1, PEG3, ACTA1, CP, CD248, PAX5, COX7A1, HOXC10, CHRDL1, SOBP, HSD17B2, BICC1, DTX4, DNAJA3,
CRNKL1, GRB7, DCN, PTPN13, SLCO4A1, BEX3, ADH1B, NXF3, LYZ, MAGEA3, CCDC28B, SKP2, TSC22D1, TPSB2, TFF2, FXYD3, FHL1, GDF10, DGKZ, SPRY2, HMG20B, NUDCD3, C3, TFF1, KRT14,
CFB, DDR2, ZFHX4, GMDS, CLDN4, ALDH3A2, PSMD10, TCEAL9, IGFBP4, INSM1, ASPN, CD300A, G0S2, CCL19, DLG1, TSPAN1, IDI1, DLK1, PDGFRA, ASCL1, PDGFRB, PCNA, CD83, KRT23, MMP7,
PXDN, TRIM29, S100A7, ARHGEF40, LUM, CDKN2A, PRSS12, FSTL1, AOC3, CYB5A, CDC20, CEP57, PLS1, SPAG6, PPL, ADIRF, CARHSP1, STK10, RGL1, MLXIPL, S100A8, MFAP4, TFF3, LAMC1, CEACAM5,
TBX3, CHEK1, FBXO21, MNAT1, VCAM1, FASN, ADAMTS1, ABHD11, TST, PAN2, GSTA4, SCAND1, MN1, TRIB3, ABLIM1, PLAAT3, RBPMS, TNNT1, RBP1, TSPAN3, MS4A1

Down-regulated or lower (244):
TCTA, CAPN2, SLC47A1, CTSS, MDK, TMX2, ZNF589, RTN4, PLBD1, TAL1, SNAP25, AFP, TMEM9B, RNF11, SLC25A32, RAPGEF2, INPP5F, RIOX2, TGFBI, CTSZ, WIF1, PDE4D, FYB1, SLC25A14, AEBP1,
STOM, FLG, PDE4B, ARFGAP3, DSG1, BPGM, HOXB6, NLGN4X, KLF10, TENT5C, GLIPR1, SRP72, SRGN, PAEP, COL11A1, GBP2, MAP1LC3B, BTG3, JMJD6, LRP4, SH3BGRL3, PIR, JAK2, TSPAN5, BRD4,
PBX3, ARL4A, RUBCNL, EGR3, NR4A2, IKZF1, THBD, TSPYL1, ISG20, CD200, STXBP2, ISCA1, MCL1, GPM6A, LRRFIP1, SELENBP1, SKAP2, KLHL21, TRAPPC2, CD44, WDR7, MDFIC, RAB4A, ATP8A1, NEFH,
DEGS1, EIF1AX, SFRP4, SALL1, FKBP5, BAG2, IL2RG, AFF1, HLA-DQA1, CDH1, PLCB3, IL1R1, GOLT1B, CNOT4, BCAS1, NUTF2, VEGFA, SERINC5, NBPF10, EPHA4, ZNF331, TXN, ENO1, VPS28, MMP12,
GRIA2, RCAN1, NPTX1, TXNL1, PLOD2, PAQR3, PHLDA2, TMEM268, SLC31A2, LOX, PDGFC, DENND1B, ELL2, SLIT2, CAV1, HS2ST1, VAMP8, ANKRD11, CREB3L2, BAG3, CD38, RGCC, F2RL1, AZIN1, SELE,
ADA2, SIDT1, ZNF532, DCTD, TPM2, COLEC12, SLC7A11, BASP1, LEPROT, DMXL1, CCDC86, TAOK3, ZNF432, NELL2, FKBP14, CXCL11, DIRAS3, PRKCH, CTSB, BRINP3, ECPAS, PLLP, HEPH, ANXA1, NKX2-1,
TARP, NAAA, GNPTAB, MAF, AQP3, LAP3, SOX17, CA2, GIMAP4, HSPA5, FECH, SEC61B, FAXDC2, CPOX, CYCS, ALOX5AP, GPM6B, IL7R, DIO2, HGD, CYB5R1, SIK1, BRD2, MFSD1, COBL,
TNFSF4, ID3, NDRG1, EGR2, PGAM1, TACC1, MBNL2, ZNF586, AGPAT5, NLRP2, ST6GALNAC4, ENTPD4, ARHGDIB, UXS1, RCBTB2, MFAP3L, LPIN2, ADAT1, SLC30A1, SEC23A, ZBTB16, SLC33A1, IRF4, ARG2, CD96,
TMEM255A, UBE2E3, CAV2, LPAR6, STC1, CCK, NRXN1, S100A11, S100A10, P3H2, XPO7, BOP1, FBP1, SGMS1, MPPED2, ADORA3, PPP2R5E, CSGALNACT1, TMPRSS2, CWH43, DOCK10, TGFBR2, PAK1, BCAT1, CD93,
YWHAB, NUDT4, NDUFS8, NOTCH2, SIRT3, ME2, EOGT, NVL, LXN, SPINT2, KIAA0232, ATP1B3, MSRA, CLC, SP2, SLC2A5, PCDH9, ABCG2, ZMAT3
